Gene set: BRD-K64890080_BI-2536_HEPG2_24_h_3.33_um
Species: Homo sapiens
Database: Harmonizome dataset LINCS L1000 CMAP Signatures of Differentially Expressed Genes for Small Molecules
Set type: small molecule perturbation
Association: gene-small molecule associations by differential expression of gene following small molecule perturbation
Measurement: gene expression by L1000 assay

Increased expression (34):
- KPNA2 (karyopherin subunit alpha 2)
- TUBB2B (tubulin beta 2B class IIb)
- TACC1 (transforming acidic coiled-coil containing protein 1)
- NCALD (neurocalcin delta)
- TUBB6 (tubulin beta 6 class V)
- PALLD (palladin, cytoskeletal associated protein)
- KIF2C (kinesin family member 2C)
- H1-2 (H1.2 linker histone, cluster member)
- PLCB4 (phospholipase C beta 4)
- CCNF (cyclin F)
- CALM1 (calmodulin 1)
- CAP1 (cyclase associated actin cytoskeleton regulatory protein 1)
- MYBL1 (MYB proto-oncogene like 1)
- RAB31 (RAB31, member RAS oncogene family)
- COL11A1 (collagen type XI alpha 1 chain)
- ASCL1 (achaete-scute family bHLH transcription factor 1)
- AKIRIN1 (akirin 1)
- LGMN (legumain)
- SQSTM1 (sequestosome 1)
- CD9 (CD9 molecule)
- UBE2S (ubiquitin conjugating enzyme E2 S)
- FHL1 (four and a half LIM domains 1)
- GAS1 (growth arrest specific 1)
- RGS13 (regulator of G protein signaling 13)
- 1060P11.3
- PIEZO1 (piezo type mechanosensitive ion channel component 1 (Er blood group))
- PDLIM3 (PDZ and LIM domain 3)
- CEMIP2 (cell migration inducing hyaluronidase 2)
- HMG20B (high mobility group 20B)
- VNN1 (vanin 1)
- DEGS1 (delta 4-desaturase, sphingolipid 1)
- GMPR (guanosine monophosphate reductase)
- HEXIM1 (HEXIM P-TEFb complex subunit 1)
- SLC25A4 (solute carrier family 25 member 4)

Decreased expression (117):
KRT18, CXCL6, ALDH1A1, MET, GPX3, LYZ, TFPI, S100P, CLU, TF, PSPH, EMX2, CXCL14, IGL, NRCAM, SOX4, MMP7, CA12, APOC2, CCL20, SORBS2, CEBPA, XBP1, CALB1, ICAM3,
CAV1, PENK, FHL2, CLDN4, NREP, CD24, TGFBI, ELF3, CDK1, COL1A1, IFITM1, SPRY1, AGT, VAV3, PSMB9, SELENOP, PSMB8, FCGBP, ESR1, ARHGDIB, IFITM3, RNASE2, EFNA1, MGP, SORBS3,
MPZL2, ERG, ADIRF, COL1A2, FRZB, SPP1, TOP2A, NAMPT, PTBP3, SYBU, MDK, ANXA4, SINHCAF, KCNJ15, NXT2, AHR, SLC27A2, EMP1, DHRS3, FOSL1, COXFA4L2, MLLT11, PERP, LPL, CD93,
NMI, AHNAK2, HMOX1, DEFB1, LOX, CAMK2N1, C5, IGFBP5, UGT2B28, HMGA2, LTF, RASGRP1, EVI2A, IGFBP2, AKR1C1, AKR1B1, CFI, UBE2C, CTSH, IGKV1-5, ANK3, IFITM2, BDH1, CFD, CFB,
RNASE4, TSPAN6, AKR1C2, IGFBP6, ABCC6, TM4SF1, CIDEB, MYC, RPL38, SLC29A1, HRH1, AKAP12, HBB, AKR1C3, POLE2, CFLAR, SLPI
